Set: CPC014 HA1E 6H-BRD-U44618005-10.0
Species: Homo sapiens
Database: Enrichr library LINCS L1000 Chem Pert
Set type: genes differentially expressed after treatment with a drug or compound
Resource: https://clue.io/

Up-regulated or higher (72):
- AKR7A3 (aldo-keto reductase family 7 member A3)
- CASKIN2 (CASK interacting protein 2)
- TP53BP1 (tumor protein p53 binding protein 1)
- SLC30A10 (solute carrier family 30 member 10)
- ABCD1 (ATP binding cassette subfamily D member 1)
- DEFB1 (defensin beta 1)
- TNK2 (tyrosine kinase non receptor 2)
- ENTREP3 (endosomal transmembrane epsin interactor 3)
- ALDH18A1 (aldehyde dehydrogenase 18 family member A1)
- NBR1 (NBR1 autophagy cargo receptor)
- MVP (major vault protein)
- CDH2 (cadherin 2)
- PRX (periaxin)
- CYTH1 (cytohesin 1)
- ANAPC5 (anaphase promoting complex subunit 5)
- HUS1 (HUS1 checkpoint clamp component)
- CIB2 (calcium and integrin binding family member 2)
- GUCY1B2 (guanylate cyclase 1 soluble subunit beta 2 (pseudogene))
- TAF6 (TATA-box binding protein associated factor 6)
- GRIK1 (glutamate ionotropic receptor kainate type subunit 1)
- DNTTIP2 (deoxynucleotidyltransferase terminal interacting protein 2)
- EZR (ezrin)
- CAPN10 (calpain 10)
- CLDN18 (claudin 18)
- BFSP1 (beaded filament structural protein 1)
- CLCC1 (chloride channel CLIC like 1)
- EDA (ectodysplasin A)
- BBLN (bublin coiled coil protein)
- WASHC3 (WASH complex subunit 3)
- PXMP2 (peroxisomal membrane protein 2)
- ZNF783 (zinc finger protein 783)
- CLEC4A (C-type lectin domain family 4 member A)
- MAP2K2 (mitogen-activated protein kinase kinase 2)
- DOCK2 (dedicator of cytokinesis 2)
- GRM4 (glutamate metabotropic receptor 4)
- RREB1 (ras responsive element binding protein 1)
- BTF3P11 (basic transcription factor 3 pseudogene 11)
- NOTCH1 (notch receptor 1)
- APEH (acylaminoacyl-peptide hydrolase)
- CCZ1 (CCZ1 vacuolar protein trafficking and biogenesis associated)
- RTCB (RNA 2',3'-cyclic phosphate and 5'-OH ligase)
- VIPAS39 (VPS33B interacting protein, apical-basolateral polarity regulator, spe-39 homolog)
- DPYD (dihydropyrimidine dehydrogenase)
- EN1 (engrailed homeobox 1)
- LOC440434
- ADRA1A (adrenoceptor alpha 1A)
- NPAS2 (neuronal PAS domain protein 2)
- GET1 (guided entry of tail-anchored proteins factor 1)
- NCR3 (natural cytotoxicity triggering receptor 3)
- INHBE (inhibin subunit beta E)
- VCAM1 (vascular cell adhesion molecule 1)
- NAXD (NAD(P)HX dehydratase)
- CCT8L2 (chaperonin containing TCP1 subunit 8 like 2)
- PKLR (pyruvate kinase L/R)
- AURKA (aurora kinase A)
- CCR3 (C-C motif chemokine receptor 3)
- MLNR (motilin receptor)
- ARHGAP33 (Rho GTPase activating protein 33)
- MTMR7 (myotubularin related protein 7)
- SPINK2 (serine peptidase inhibitor Kazal type 2)
- CUL5 (cullin 5)
- ABI2 (abl interactor 2)
- SUGCT (succinyl-CoA:glutarate-CoA transferase)
- AMELY (amelogenin Y-linked)
- ADH5 (alcohol dehydrogenase 5 (class III), chi polypeptide)
- CASP6 (caspase 6)
- AGGF1 (angiogenic factor with G-patch and FHA domains 1)
- NR2C2 (nuclear receptor subfamily 2 group C member 2)
- ATP6V0E1 (ATPase H+ transporting V0 subunit e1)
- AAK1 (AP2 associated kinase 1)
- FBXL12 (F-box and leucine rich repeat protein 12)
- ANK2 (ankyrin 2)

Down-regulated or lower (85):
- ACSF2 (acyl-CoA synthetase family member 2)
- ADAM22 (ADAM metallopeptidase domain 22)
- ADAM23 (ADAM metallopeptidase domain 23)
- ADCK2 (aarF domain containing kinase 2)
- AKAP13 (A-kinase anchoring protein 13)
- AKR1B1 (aldo-keto reductase family 1 member B)
- AMACR (alpha-methylacyl-CoA racemase)
- APOL1 (apolipoprotein L1)
- ARHGAP25 (Rho GTPase activating protein 25)
- ARHGAP28 (Rho GTPase activating protein 28)
- ARID5B (AT-rich interaction domain 5B)
- ARIH1 (ariadne RBR E3 ubiquitin protein ligase 1)
- ARL4D (ARF like GTPase 4D)
- ARRB2 (arrestin beta 2)
- BBX (BBX high mobility group box domain containing)
- BHLHE40 (basic helix-loop-helix family member e40)
- BIN1 (bridging integrator 1)
- BIRC7 (baculoviral IAP repeat containing 7)
- BTN2A2 (butyrophilin subfamily 2 member A2)
- C11orf71 (chromosome 11 open reading frame 71)
- C1QBP (complement C1q binding protein)
- C2 (complement C2)
- CACNA1I (calcium voltage-gated channel subunit alpha1 I)
- CACNB1 (calcium voltage-gated channel auxiliary subunit beta 1)
- CARMIL1 (capping protein regulator and myosin 1 linker 1)
- CCDC15 (coiled-coil domain containing 15)
- CCDC59 (coiled-coil domain containing 59)
- CCNB1 (cyclin B1)
- CD164 (CD164 molecule)
- CDC40 (cell division cycle 40)
- CENPS (centromere protein S)
- CEP131 (centrosomal protein 131)
- CHD7 (chromodomain helicase DNA binding protein 7)
- CITED2 (Cbp/p300 interacting transactivator with ED-rich tail 2)
- CREB1 (cAMP responsive element binding protein 1)
- CTNNA1 (catenin alpha 1)
- CYP51A1 (cytochrome P450 family 51 subfamily A member 1)
- DKK3 (dickkopf Wnt signaling pathway inhibitor 3)
- DMWD (DM1 locus, WD repeat containing)
- DOCK9 (dedicator of cytokinesis 9)
- DYNLL1 (dynein light chain LC8-type 1)
- EIF4E2 (eukaryotic translation initiation factor 4E family member 2)
- EPOR (erythropoietin receptor)
- ERG (ETS transcription factor ERG)
- FAM149B1 (family with sequence similarity 149 member B1)
- FAM153A (family with sequence similarity 153 member A)
- FGF5 (fibroblast growth factor 5)
- FTSJ1 (FtsJ RNA 2'-O-methyltransferase 1)
- GABRR2 (gamma-aminobutyric acid type A receptor subunit rho2)
- GHRHR (growth hormone releasing hormone receptor)
- GNA11 (G protein subunit alpha 11)
- GNAS (GNAS complex locus)
- GNRHR (gonadotropin releasing hormone receptor)
- GRIN2C (glutamate ionotropic receptor NMDA type subunit 2C)
- GTF2E2 (general transcription factor IIE subunit 2)
- HCN2 (hyperpolarization activated cyclic nucleotide gated potassium and sodium channel 2)
- HLA-DMA (major histocompatibility complex, class II, DM alpha)
- HNRNPAB (heterogeneous nuclear ribonucleoprotein A/B)
- HOMER2 (homer scaffold protein 2)
- HOXB8 (homeobox B8)
- IMPG1 (interphotoreceptor matrix proteoglycan 1)
- L1CAM (L1 cell adhesion molecule)
- L1TD1 (LINE1 type transposase domain containing 1)
- LAMP5 (lysosome associated membrane protein 5)
- LINC01565 (long independently transcribed non-coding RNA 1565)
- LLPH (LLP homolog, long-term synaptic facilitation factor)
- MLN (motilin)
- MTCL1 (microtubule crosslinking factor 1)
- NALF1 (NALCN channel auxiliary factor 1)
- NALF2 (NALCN channel auxiliary factor 2)
- OPLAH (5-oxoprolinase, ATP-hydrolysing)
- PHKG2 (phosphorylase kinase catalytic subunit gamma 2)
- PRCP (prolylcarboxypeptidase)
- PSMD9 (proteasome 26S subunit, non-ATPase 9)
- PTPN1 (protein tyrosine phosphatase non-receptor type 1)
- PTPRF (protein tyrosine phosphatase receptor type F)
- RNH1 (ribonuclease/angiogenin inhibitor 1)
- SH3BP5 (SH3 domain binding protein 5)
- SLC14A2 (solute carrier family 14 member 2)
- SLC5A6 (solute carrier family 5 member 6)
- SMNDC1 (survival motor neuron domain containing 1)
- TBC1D9 (TBC1 domain family member 9)
- TOP2A (DNA topoisomerase II alpha)
- XBP1 (X-box binding protein 1)
- YJU2 (YJU2 splicing factor homolog)
